Organism: Homo sapiens
Source: Harmonizome dataset LINCS L1000 CMAP CRISPR Knockout Consensus Signatures
Set type: gene perturbation
Association: gene-gene associations by differential expression of gene A following perturbation of gene B
Measurement: gene expression by L1000 assay

Increased expression (250):
DNAJA3, SFRP1, PROM1, TSPYL5, SSBP2, MMP7, SPRED2, GABRP, CXCL12, NIBAN1, MYBL1, BEX1, AZGP1, NRGN, SNAP25, EIF5A, CST3, KRT7, EPAS1, CHRDL1, SELL, PEG3, NR2F2, VTCN1, SERPINA3,
ARID4A, LDOC1, LYZ, APOD, CD300A, CDC42EP3, TNS1, FGF13, LYN, KYNU, FCER1A, QPCT, PCP4, CPVL, MEIS2, PLIN2, FABP4, MSMB, HBB, LMO2, ITPR1, FHL1, FGL2, LY75, LMO3,
PHLDA1, XPO7, ALB, LGALS1, CD36, SOBP, RAD23B, TIMP1, BCHE, F5, NOVA1, PRKCB, FKBP1B, FGR, ELF5, IGFBP5, SPAG16, PTPRN2, ECHDC2, PBX1, OAT, NTRK2, LGALS13, HLA-DMB, SRPRA,
LY6E, PNMA8A, KCNJ16, ANXA10, GANAB, COPS7A, PDE8B, RNASE2, C7, MGP, LTF, CCR2, ETV5, IL6ST, SLC5A6, PTGIS, ADGRL2, CEP15, LST1, TFAP2C, MOXD1, MAOB, IL13RA2, GPX3, SCG5,
CTSH, NOTCH2, CSRP3, PRKAR2B, SERPINA1, EPCAM, TLE4, SLC15A2, SNX10, OXTR, ALDH1A2, COL4A6, BIRC3, PSCA, COL4A5, BST2, IRF8, PCLO, MNDA, APLP2, ESR1, HHEX, KAZN, RGS4, GUCY1A1,
NPY1R, CD164, HOXC6, ASAP1, HOPX, TIMM17B, ADSS2, KYAT3, RRAGA, VCAN, FABP7, MANSC1, PTGER3, DPYD, MT1E, CX3CL1, PDE4B, MAGED1, WWOX, UCHL1, CYP2E1, SLC24A3, PLEK, ZNF512B, TXLNA,
ENC1, NPY, CADPS2, NADK, ITGA4, PLAAT1, LTB, LDB2, SPPL2B, CSTA, TMT1A, CHI3L1, NCOA3, GYPC, P4HB, POLR3K, PRMT1, CX3CR1, MIA, CDC20, CHI3L2, CROCCP2, TGFBR3, BCAP31, NRN1,
SCUBE2, NPM3, FIS1, ADH1B, NDRG2, FGFR1, CCL19, NCALD, TFPI2, HLA-DPA1, DHRS2, IDH2, RNF130, CA2, FHIT, FBP1, HYOU1, FCN1, USP14, PIP, MT1G, BCL2A1, ELOVL6, MYH10, POMZP3,
TM9SF3, ADGRG6, NME4, ZNF318, S100A12, CD302, STUB1, ZBTB38, SNCA, G0S2, BCL11A, CHST2, IL2RB, TMX4, CTSS, FRY, RNF11, CPQ, SEC63, CXCL10, MRTFB, ATG101, ISOC1, FBL, PDAP1,
KRT18, TRPS1, F3, TIMM9, CCL5, CCDC47, CCR7, TCTN1, UTRN, GPRASP1, PLCB1, PTDSS1, SH3BGRL, NFIB, SRC, FBXL5, ELP5, SLC27A3, TESC, AOX1, OGN, ROPN1B, RAD51C, HOXB2, MGRN1

Decreased expression (249):
CHAC1, F2RL1, TNNT1, WDR7, SFN, FST, RTN2, CCN2, KRT6A, S100A7, CXCL8, S100A10, CLCA1, AHNAK2, GOLIM4, ASS1, TIMM22, AQP3, DSP, LGALS4, FABP5, MMP10, SIK1, PDLIM1, LRRC15,
SPRR2B, TSPAN8, SERPINB1, SPRR1A, INHBA, AK1, S100A2, SERPINB5, MUC2, KRT16, HSPA2, PCK1, CXADR, CSRP2, SATB2, SLC2A5, COMP, HTRA1, BAMBI, ZG16, HSPB1, MAP7, PI3, ATF3, GALNT1,
CLTB, MMP12, AOC1, KRT6B, MALL, SLC7A11, ACAA2, CDH17, CKM, KRT14, RGCC, SPINK1, HSP90AA1, SERPINH1, BPHL, DSC2, ADIRF, SPRR1B, SPINK4, EFNA1, TAGLN, ID3, IFITM2, ACTA1, REG1B,
HEPH, ELN, IFITM1, KLK10, ZNF395, TFF3, CXCL1, DST, DSG3, PLS3, KRT20, NDRG1, TNNC1, KRT17, GAS6, TTN, PKP2, LPAR1, MAB21L2, UGT2B17, FABP1, MYL1, KLHL41, SELENBP1, TXNL1,
GATA6, KLF5, OLFML2A, CRCT1, REG1A, CHKB, PERP, MFAP2, BIK, CRYAB, JAG1, TUBB3, CNTN1, SLPI, LCN2, HSD11B2, TARS1, JUP, VIL1, TXN, TSPAN3, SELENOP, CARD10, ALDH3A2, OLFML2B,
PSMD10, VPS4B, GUCA2A, CLNS1A, TMEM176A, SEMA3B, CDA, CLIC5, COL3A1, IFI27, HBEGF, CXCL2, TUBB2A, PBLD, CXCL3, IFITM3, SI, KHDRBS3, BMP2, MEP1A, RAI14, FGFBP1, RALA, NRCAM, KRT13,
FEZ2, EVI2A, TOB1, AKAP9, SLC26A3, CD9, AKR1B1, HSPB8, GREM1, CALML3, PDE4DIP, TGIF1, ABHD6, MYOT, ENAH, MISP, TNFAIP1, GADD45A, SPRR3, ITPK1, TNNI1, MYO1B, CPA3, CA12, CEMIP,
TRIM29, SCD, SUPV3L1, NFATC1, EMP1, COL5A2, CEACAM7, MAP2K6, GPRC5A, PKP1, DSG1, GMFB, TM4SF1, FBXL12, CCNA2, MYL11, PODXL, SLC17A4, CD55, CCDC68, AAMDC, E2F2, SLC7A5, EPB41L3, ZIC1,
CAST, MEX3C, BPGM, TMEM14A, CRELD2, TMEM176B, CNOT4, MB, DAXX, ASPN, TRIM16, MAFB, SCEL, ANXA1, PCSK5, ACLY, MMP3, CAPN3, TM4SF20, PLAU, CLTC, ALPP, GIPC2, TDP2, CTSV,
FASTKD1, RGS3, SLC36A1, CENPE, ENO3, GRB7, SLN, BIN1, GLO1, CLCN4, C14orf132, PRODH, HERPUD1, MET, KLF6, HOXB7, ACTC1, TUBB2B, MATN2, GUCY2C, SCGB2A1, FBLN1, CLEC3B, DNAJB2

Gene set: NR1I3
nuclear receptor subfamily 1, group I, member 3. This gene encodes a member of the nuclear receptor superfamily, and is a key regulator of xenobiotic and endobiotic metabolism. The protein binds to DNA as a monomer or a heterodimer with the retinoid X receptor and regulates the transcription of target genes involved in drug metabolism and bilirubin clearance, such as cytochrome P450 family members. Unlike most nuclear receptors, this transcriptional regulator is constitutively active in the absence of ligand but is regulated by both agonists and inverse agonists. Ligand binding results in translocation of this protein to the nucleus, where it activates or represses target gene transcription. These ligands include bilirubin, a variety of foreign compounds, steroid hormones, and prescription drugs. Multiple transcript variants encoding different isoforms have been found for this gene. [provided by RefSeq, Jul 2008] (NCBI Entrez Gene Database, 9970)
Link: https://ncbi.nlm.nih.gov/gene/9970
